# JAK3 knockdown 96h A549

Organism: Homo sapiens
Source: Enrichr library L1000 Kinase and GPCR Perturbations
Set type: genes differentially expressed after knockdown, knockout, mutation or overexpression of the named gene
Resource: https://clue.io/

Up-regulated or higher (300):
ABCA11P, ABCD1, ACKR5, ADARB2, ADGRG2, ADRA1A, ADRA1D, ADRB1, ADRB2, AFDN, AFF2, AGO4, ALX4, ANKLE2, AOC2, AP4E1, APAF1, APBB1IP, ARHGEF11, ASCL3, ASMTL-AS1, ATXN3, BACH1, BFSP2, BMP15,
BPY2, BTBD7, BTNL2, CA5A, CACNA1G, CAMK1D, CAMSAP1, CASP10, CASR, CCNT2, CDH8, CDK13, CEP43, CIITA, CLTC, CMA1, CMKLR1, CPN2, CREBZF, CRHR2, CRISP1, CRLF2, CROCC, CSNK1E, CTBP2,
CTDP1, CYP2F1, CYP2R1, CYP2U1, CYP7B1, DDX19A, DDX23, DDX42, DELEC1, DLX4, DNAAF8, DOCK5, DYM, EDA, EGF, ELAC2, EMILIN2, EML3, EN2, EOGT, EPM2A, EPS15L1, ERC1, EVI5, EWSR1,
EYA3, FAM224A, FBXO22, FBXO4, FBXW10B, FETUB, FLJ13224, FOXB1, GABRA3, GALR2, GARNL3, GART, GHRH, GJB4, GJC1, GK, GK3, GLYR1, GNA13, GNAT2, GPR50, GPR75, GTPBP1, H1-1, H2BC11,
H2BC15, H4C2, HERC4, HIPK3, HS3ST3B1, ICAM3, IFNA6, IFT54, IGHV5-78, IKZF1, IL12A, IL33R, IL36A, IL4R, ITSN1, KANSL3, KCNA10, KCNIP2, KHDC4, KIAA0753, KIF26B, KIF2A, KLHL36, KSR1, LARGE1,
LILRA5, LIMD1, LINC01558, LOC100130331, LOC100507164, LOC339290, LOC51145, LOC57399, LPAL2, LRRC14, LZTS1, MAGEB1, MAGEB3, MARK3, MAST4, MBL1P, MCPH1, MDM2, MECP2, MED14, MED20, MED8, MELTF, MTAP, MTMR7,
MTMR8, MTNR1A, MTRF1L, MUSK, MYB, MYEF2, MYH13, NAT10, NECTIN1, NFATC1, NPY2R, NR1H2, NR2C2, NRG1, NRG2, NSUN7, NUP188, NUP50, ONECUT1, OR10H1, OSBPL2, PALS2, PAPOLA, PAPOLG, PAX5,
PAX7, PAX9, PCDHGA1, PCYT1A, PCYT1B, PDCD2, PFN1, PGAM1, PHAF1, PIK3R3, PKD2L2, PKNOX1, PLA2G2F, PLCG2, PLD2, POFUT2, POU3F1, POU3F4, PPARA, PPIA, PPP4R2, PPP4R4, PRAMEF11, PRAMEF12, PRDM13,
PRDM2, PRO2964, PSMA7, PTGER3, PTPN21, PTPRJ, PTPRR, QSER1, QTMAN, R3HCC1L, RAB30, RAB40A, RASGRP2, RBBP9, RCVRN, RFX3, RFXAP, RMND5A, RNF185, RNF8, RNFT1, RNPS1, RPA4, RPGR, RPL37,
RPS6KA6, RRN3P1, SAFB, SEMA3D, SEMA3G, SENP6, SH2D3C, SLC19A4P, SLC39A9, SLC6A9, SLC8A1, SLC9A3, SMG7-AS1, SMNDC1, SPATA31C2, SPATA6L, SPINT3, SRPK2, SSBP2, SSX3, ST20, ST3GAL2, ST7, ST8SIA3, STAM2,
STK10, STRN, STX6, TACR1, TBC1D22B, TCF20, TCL6, TCP1, TEK, TEX28, TGFBR1, THPO, THRB, TIAM1, TLX1, TNFRSF9, TNFSF11, TRIM38, TRPC7, TSC22D2, TSPAN2, TTC22, TTLL5, TXLNG, ULBP1,
UPF3A, VCX2, VPS53, WAPL, WDR4, XYLB, YIPF4, ZBTB14, ZC2HC1C, ZFTRAF1, ZFY, ZIC4, ZMAT4, ZNF10, ZNF132, ZNF208, ZNF391, ZNF549, ZNF550, ZNF614, ZNF710, ZNF780B, ZNF79, ZPR1P1, ZXDB

Down-regulated or lower (300):
ADH5, LGALS13, NACA2, MBD3, GPATCH3, NDUFS8, CCDC82, SLC25A10, NRL, EEF1A1, GNAT1, APC, PMS2P2, RNF139, G6PC2, OCLM, P2RX2, CCDC70, SCN7A, RNF5, TTC21B, PSG1, KCTD2, MYT1, COQ8B,
HECW1, ADAMTS7, S100A6, RPS14, RPL32, RECQL5, MAML3, GTF2A2, JPH2, IGH, FFAR3, IBA57, MAPK4, KCNJ14, CT62, HUNK, KBTBD4, NFKBIB, CENPO, TEX41, TNP1, CFAP74, HIF1AN, ESRRB, IFNA2,
APEH, CFL1, GGA3, SLC22A14, SLC30A5, KIAA0087, YWHAH-AS1, RPL7A, CABP5, ESS2, CUL2, MEGF6, PMS2P1, GLRA1, CHST5, LARP7, COPE, TACO1, PSORS1C1, ERGIC3, TAFAZZIN, CPNE6, TMEM222, BNIP1, IRGC,
LZTR1, ATP5PO, RRH, NCKIPSD, UQCRB, HSF4, ZCCHC4, GPR32, NDUFA2, ANKRD40, RPS3A, CDC5L, GIPR, CDADC1, CAMK2B, ERC2-IT1, IL12RB1, AGFG2, OCEL1, ART1, ZNF205-AS1, ACOT11, MED18, PPIP5K1, MXD3,
RNH1, HAUS5, TPSD1, RPL7, SLC28A2, PGM1, CPNE3, GABRR2, NECAB3, C12orf43, PRKCG, SCNN1D, FCHO1, HDAC6, MGAT3, LINC00474, B3GALT5, RPL41, PKDREJ, RPE65, SLC35A1, FLJ20712, RPS4X, TAL1, TRPM8,
RPLP0, IARS2, ANP32CP, DCAF15, ZNF154, CCT8, USP49, KCNA4, PCBD1, PCIF1, PPIL2, LOC100506571, TRAIP, PKMYT1, MRPS7, DCTN2, NIPAL3, KRT37, KLHL18, JTB, TMEM161A, TARBP2, RHBDD3, NUDT18, ZNF221,
SNX6, BAD, SAP30BP, FKBP8, DNAJC16, HTT, PGK2, SCTR, AP5S1, ACOT8, PLPPR2, MMP27, SPAM1, PDE6B, ACTR8, CACNA1C, MAPK3, RAD51, SLC49A3, CCIN, NUDT2, LOC400084, LOC100272228, NIPSNAP1, CRELD1,
ZCWPW1, ROCK1, NR2F6, DTX2P1-UPK3BP1-PMS2P11, HMG20B, XKR8, ARMC7, PHLDA3, LAMA1, PTCH2, FER1L4, SFXN1, RPL30, MIF, PDGFB, INTS3, KRT19P2, C1orf159, PEX12, SCAND1, NUP85, PCGF1, LSM4, SIPA1L3, TEX261,
RPS15A, ATP1B4, TBX4, TIAL1, IKZF4, OR3A1, CD44, UGDH, LOC399904, NCLN, OR2S2, RPSA, OR12D3, PRSS23, HTR1A, PDX1, STIM1, ZNF335, AAR2, SLC12A4, ZNF287, TUB, RPL9, TMEM151B, ABCB8,
MIR9-1HG, MYO15A, ZNF174, RPL39, TRMT2A, HSPBP1, POLR1C, DDO, NT5M, OR7E19P, HDGFL3, SSX7, LFNG, FIS1, RABGGTA, GABRQ, ZSWIM1, LY6G6E, CFAP410, RPL21, POLR2L, SYNGR4, KRT8, RPS18, DNPEP,
EIF3F, SETD1A, SEC22A, POLR3F, KCNV1, CNGB1, SBNO1, PCDHA10, RPS10, MASP1, SIRT5, REEP2, CCNB1, BRD7P3, SYNGR1, RALY, THRA, ZNF35, FNDC8, RPS24, TAF6L, MLST8, KIAA1614, PSMD6, MATK,
PPP1R3A, KRT83, LPAR4, SLC38A12, AP4M1, MRPS12, CLEC4M, PROZ, PSPN, CDC23, FAM182B, TMEM63A, ADAM30, OTUD7B, GCAT, DPYSL2, PIN1P1, SLC7A5, CABP1, UBE2D4, GPR137, KLK15, PTPA, ACTL7B, RPS29
